SSX1
Homo sapiens, Harmonizome dataset LINCS L1000 CMAP CRISPR Knockout Consensus Signatures

synovial sarcoma, X breakpoint 1. The product of this gene belongs to the family of highly homologous synovial sarcoma X (SSX) breakpoint proteins. These proteins may function as transcriptional repressors. They are also capable of eliciting spontaneous humoral and cellular immune responses in cancer patients, and are potentially useful targets in cancer vaccine-based immunotherapy. This gene, and also the SSX2 and SSX4 family members, have been involved in t(X;18)(p11.2;q11.2) translocations that are characteristically found in all synovial sarcomas. This translocation results in the fusion of the synovial sarcoma translocation gene on chromosome 18 to one of the SSX genes on chromosome X. The encoded hybrid proteins are likely responsible for transforming activity. Alternative splicing of this gene results in multiple transcript variants. A related pseudogene has been identified on chromosome X. [provided by RefSeq, Jul 2013] (NCBI Entrez Gene Database, 6756)

Link: https://ncbi.nlm.nih.gov/gene/6756
Set type: gene perturbation
Association: gene-gene associations by differential expression of gene A following perturbation of gene B
Measurement: gene expression by L1000 assay

Increased expression (249):
GAPDH, S100A9, S100A8, SLPI, S100P, HACD3, S100A7, ITGA6, CEACAM6, MGP, EXOC5, SRSF1, KRT17, CAPRIN1, YIPF5, S100A2, SPRR3, CRK, CCL14, CASP10, RDX, GLUL, LY6D, SPRR2B, TAF9B,
ANXA1, CARMIL1, CTSZ, EMP1, SCAMP1, CD14, NNT, SPRR1B, TIMP3, TGFBR2, DLST, AKR1B10, CSRP3, USP34, CDH3, FABP4, CTTN, MARCHF7, MPO, LTF, PI3, CDA, ETS1, DLG1, PRNP,
SLC2A5, ABHD17B, TMOD3, TRAM1, TMEM135, ZNF207, MAGEA3, HSP90AA1, ELL2, NPM1, AP1S1, MYBPC1, XIC, FABP7, MSX1, HIPK3, EIF4G1, ACTA1, CXCL8, RHOA, TACSTD2, CLDND1, EML4, TPM4, SIRT3,
NMD3, REEP5, ZWILCH, DKK1, HMGB1, ATP6V1C1, S100A12, UBE2H, HSPD1, MLLT10, BCAT1, GNA13, SELENOT, RBBP4, BAG2, PAPSS1, UBXN7, KPNA4, LMAN1, SET, RNFT1, ZDHHC6, RNF14, SRSF5, CANX,
SERPINB5, COG5, GUSBP3, KRT19, DNMT3A, HACD1, HEBP2, HSPA8, CPD, NFYA, DSG3, HP, CUX1, ANXA3, KIF14, FOXC1, ORM1, ACTB, ABCG2, EIF2S3, MAPK14, ID2, CRABP2, TMPRSS11E, CP,
KRT16, TNFAIP2, KRT13, TMEM230, NIPBL, CSNK1A1, PTBP3, GPATCH8, LAMA2, SELENOP, EIF5, CD59, ZMYND11, COPA, GASK1B, SLC16A1, BEX1, TENT5A, GLTP, ELAVL1, SNAP25, PRKCH, B3GALNT1, LTA4H, ACP1,
CAV1, GTF2I, AURKB, PEG3, KLF7, RBMS1, RSL1D1, SPRR1A, ANP32A, PSMA1, RGCC, CLEC2B, KCTD20, SLC1A3, ATAD2, SLC35E1, ACTA2, SMAD5, CHI3L2, VSIG4, CSTB, TNNC1, SRP72, TYMS, SCD,
MAGEA12, GABRP, ABLIM1, TFDP1, RPL35A, NDUFV2, TUBB2A, IFNGR1, HSPB8, B4GALT6, SRSF10, CD163, FRS2, MYO5C, MED6, VPS28, DLAT, SLC39A9, KRT14, PRTN3, RSRC2, NHERF1, RNF141, SCARB2, DCTN4,
DNAJA1, MRPS16, PRDX2, UBR5, ITM2A, ATG5, SCRG1, CCT4, DNASE2, HIP1, DONSON, LPIN1, TGFB2, CHM, NRN1, SERPINB8, SPIN1, PALLD, ADAM10, TUBGCP4, ZKSCAN1, PNO1, SGPP1, SRSF7, CAPN7,
ALOX5AP, PTGIS, POLG2, B3GNT2, EFHD1, OAZ1, FGFBP1, ADPRM, RPL35, KRT7, PUM2, RAB23, ANKRD17, RHOH, CEACAM1, CD34, TRIM23, RPRD1A, TTN, CHST11, NCBP2, PDAP1, UBA6, ID3

Decreased expression (249):
JCHAIN, TFF3, RPS4Y1, DEGS1, IL7R, TFF1, LSM5, IFI6, GREM1, CXCL14, MX1, SPOCK1, ANPEP, NVL, SLC3A1, AKR7A2, CCL5, TFPI2, AGTR1, NETO2, ABCC4, CDH1, NID2, TIMM22, PDGFRA,
TGFBI, DDX60, CXCL9, VCAM1, AKR7A3, TMEM158, SRPX, PBLD, SPON2, SRGN, GPX2, TOB1, NT5E, ALCAM, DNAJA3, TM9SF3, EPHB2, PHLDA2, CXCL12, KIAA0930, UBE2L6, SEMA5A, PYGB, MT1G, MX2,
SLC4A4, SYBU, LY75, OLFM4, IPO13, HERC6, STAT1, GMPR, VEGFA, RTN1, MT1H, SCGB1D2, MYBL1, PDZRN3, PRUNE2, SCUBE2, CTBP2, DPP4, MMP1, PLOD2, CCL19, MT1F, IFIT1, IFI27, GALC,
DNASE1L3, IL1R1, IDO1, SNCA, THBS1, PAPSS2, SERPINA1, TUBA1A, TRIM8, LGALS4, DACH1, ADAMDEC1, SLC44A4, PYCARD, GNG11, PUF60, PLXNC1, CDH6, GPR137B, PF4, TOX3, ADIRF, MUC2, KAT2B, CELSR1,
LEFTY1, PLEKHA5, GSPT2, MT1HL1, JAG1, NID1, LOXL2, SCGB2A1, VEGFC, THY1, MBD1, CA12, AHR, NNMT, BICC1, GDF15, SMS, ISG15, RNASE6, DPEP1, MLPH, MOK, NPTX2, RNF128, EFNB2,
PGRMC2, CD4, BASP1, PFKL, HTRA1, CFB, CEP15, PLAT, IRF7, SERPINE2, SCAND1, DCT, TPSAB1, MT2A, ARHGAP6, P3H2, WDR13, HBD, RGS1, TNFRSF25, GBE1, PRKCSH, CD36, MT1X, GLUD1,
TSNAX, EFHD2, PCP4, LPAR1, CSF2RB, JAG2, PDCD4, BPHL, VAV3, CDH17, BLNK, QSOX1, BAMBI, SPINK1, NIBAN1, GNG12, PCK1, LYN, LDOC1, MICALL2, IRF9, DIPK1A, MINPP1, UROD, REG1A,
ECI2, CYP27B1, TMX4, STK10, IGFBP2, FXYD2, PRKAR2B, ARHGEF10, EIF1AY, PSMB9, CTSD, PLK1, PLD3, PCCA, ADAM9, FAM171A1, FGFR3, SMTN, SEMA3F, MT1E, CREBL2, MAF, TM7SF2, BANK1, PHF20,
OSBPL8, KRT8, KDM5D, LY6E, SPCS3, LGALS9, GSTM3, CYP1B1, RAI2, DKK3, PLEKHF2, FKBP1B, CLIP2, SGK1, DAB2, KCNQ1, AGRN, LONP1, PLA2G7, ARPC4, IKZF1, GLB1L2, SQOR, TGFBR3, DCXR,
LORICRIN, SDC1, TGFB1I1, VPS41, SH3BGRL, RECK, SFXN3, OVGP1, ASRGL1, TSPAN4, CXCL10, PLAAT4, AKT3, UCHL1, TUFT1, CR2, CD320, FKBP9, CAMSAP2, TTC39A, RNF43, SCGB2A2, HMGA1, FAM149A
